Organism: Homo sapiens
Source: Enrichr library RummaGEO DrugPerturbations 2025
Set type: genes differentially expressed after treatment with a drug or compound
Resource: https://rummageo.com/

Up-regulated or higher (1556):
AAMP, ABCA2, ABCB1, ABCB9, ABCC8, ABCG2, ABCG4, ABHD12, ABHD12B, ABHD8, ABI3, ABLIM2, ABR, ABTB1, ACBD4, ACCS, ACE, ACO2, ACOT2, ACOT8, ACSL6, ACSM5, ACTN2, ACVR1C, ACY3,
ADAM11, ADAMTS14, ADAMTSL2, ADAP1, ADCY2, ADCY4, ADCY8, ADGRA1, ADGRB2, ADGRF5, ADIRF, ADORA1, ADPRHL1, ADRB1, ADRB3, AFAP1L2, AGAP2, AGAP3, AGFG2, AIF1, AIFM3, AIRE, AJM1, AK5, AKAP5,
AKR1B10, AKTIP, ALAD, ALDOC, ALPK3, ALS2CL, AMIGO1, AMPD2, AMPD3, AMZ1, ANGPTL8, ANK1, ANKH, ANKRD2, ANKRD24, ANKRD29, ANKRD34A, ANKRD34C, ANKRD35, ANKRD40, ANO3, ANTKMT, ANXA11, ANXA7, ANXA8L1,
AP1S1, AP2M1, AP2S1, APBB1IP, APOD, APOL2, APOL3, AQP9, ARAP2, ARF3, ARFGEF3, ARFRP1, ARHGAP22, ARHGAP24, ARHGAP26, ARHGAP44, ARHGAP9, ARHGDIB, ARHGDIG, ARHGEF3, ARHGEF4, ARL2, ARL6IP4, ARL8B, ARPC4-TTLL3,
ARPC5L, ARPP19, ARPP21, ARRB1, ARRDC2, ASB2, ASGR2, ASIC2, ASPDH, ASPHD1, ASPNAT, ASS1, ASTL, ASTN2, ATG101, ATG7, ATG9A, ATG9B, ATOH7, ATP1A3, ATP1B1, ATP2B4, ATP5IF1, ATP5MC1, ATP6AP2,
ATP6V0A1, ATP6V0C, ATP6V0E2, ATP6V1B2, ATP6V1C1, ATP6V1D, ATP6V1E1, ATP6V1G2, ATP6V1H, ATPAF1, ATXN7L3, AUH, AURKAIP1, AVPI1, AZGP1, AZIN2, B2M, B3GALNT1, B3GAT3, B3GNT4, B4GALT6, B4GAT1, BAALC, BABAM1, BAG4,
BAIAP2, BAIAP2L2, BCAP31, BCAS1, BCAS3, BCL11B, BCL2L2, BCL6, BDH1, BEGAIN, BEND6, BEX2, BEX3, BEX4, BEX5, BHLHA9, BHLHE40, BIN1, BLVRB, BMPER, BNIP3, BORCS8, BRINP2, BRSK1, BSCL2,
BTBD8, C11orf68, C11orf97, C12orf76, C17orf107, C1orf115, C1orf122, C1orf216, C1QA, C1QB, C1QC, C1QTNF4, C2CD2L, C2CD4C, C2CD4D, C3orf18, C3orf80, C4orf54, C5orf63, C6orf136, CA4, CA7, CABP1, CACNA1A, CACNA1F,
CACNB1, CACNB2, CACNB4, CACNG3, CADM2, CADM3, CALHM1, CALM1, CALM2, CALM3, CALY, CAMK1, CAMK1D, CAMK1G, CAMK2A, CAMK2B, CAMK2G, CAMK2N1, CAMKK1, CAMKK2, CAMTA2, CARD11, CARMIL2, CASKIN1, CASP1,
CBLN2, CBLN4, CBX6, CBX7, CCDC106, CCDC166, CCDC28A, CCDC3, CCDC68, CCDC69, CCDC85B, CCDC91, CCDC92, CCL3L1, CCM2, CCM2L, CCND3, CCNI, CCR1, CCR6, CD163, CD244, CD300A, CD33, CD47,
CDA, CDC37, CDC42SE2, CDH22, CDIP1, CDIPT, CDK5, CDK5R2, CDX1, CEBPA, CEBPB, CEND1, CEP170B, CFAP221, CFAP410, CFAP74, CGREF1, CHCHD10, CHCHD2, CHCHD4, CHEK2, CHGA, CHIC1, CHMP4B, CHN1,
CHRD, CHRM1, CHRM3, CHST1, CIAO3, CIDEA, CIMIP2C, CINP, CISD1, CISD3, CKMT1A, CKMT1B, CLEC14A, CLEC2L, CLEC4G, CLEC9A, CLIC5, CLIP3, CLIP4, CLPTM1, CLRN3, CLSTN1, CLTB, CLU, CLUH,
CMAS, CMTM4, CMYA5, CNIH3, CNKSR2, CNNM1, CNRIP1, CNTN1, CNTNAP1, COBL, COL16A1, COPRS, COPS7A, COQ8A, CORO1A, CORT, COX14, COX4I2, COX7A1, COXFA4, CPAMD8, CPEB1, CPEB3, CPLX1, CPLX2,
CPLX3, CPNE5, CPNE6, CPNE9, CRACDL, CREBL2, CREBRF, CREG2, CRELD1, CRHR1, CRTAC1, CRTC1, CRY2, CRYM, CSF2RB, CSGALNACT1, CTSA, CTSD, CTSF, CTSL, CTSZ, CTXN3, CX3CL1, CXCL14, CYB561,
CYGB, CYP11A1, CYP46A1, CYP4X1, CYP4Z1, CYRIA, CYS1, DACT3, DBNDD2, DDN, DDO, DDRGK1, DDTL, DDX41, DEF8, DEGS2, DEMA1, DENND2D, DENND3, DESI2, DEXI, DGAT2, DGKB, DGKG, DGKZ,
DHRS11, DHRS7C, DHX34, DHX58, DIPK1A, DIRAS1, DIRAS2, DKK3, DLEU7, DLGAP2, DLGAP3, DMRTC1B, DMTN, DNAJA4, DNAJB2, DNAJC15, DNAJC30, DNM1, DNPH1, DOC2A, DOCK9, DOHH, DOK7, DPEP2, DPP7,
DPP8, DPT, DPYS, DRC11, DRD1, DRGX, DTNA, DTNB, DTNBP1, DUSP2, DUSP28, DVL1, DYNC1I1, DYNLL1, DYNLT3, DYSF, EBI3, ECM1, ECSCR, EDN3, EEF1AKMT4-ECE2, EEIG1, EFHD2, EFR3A, EGFL7,
EGR3, EGR4, EHBP1L1, EHD3, EHF, EIF3K, EIF4A2, EIF4E1B, EIF5A2, ELL2, ELMO1, ELMOD1, ELOVL7, EMC3, EML2, ENO2, ENPP4, ENPP5, ENSA, ENTHD1, ENTPD3, ENTPD6, EPAS1, EPB41L1, EPB41L3,
EPB41L4B, EPDR1, EPHB6, EPHX4, EPN1, EPN3, EPOP, ERG, ERICH3, ESRRA, ESYT3, ETS2, EVA1C, EXOC3, EXTL1, EZH1, F8, FABP3, FAIM2, FAM131A, FAM149A, FAM163B, FAM174A, FAM174B, FAM240C,
FAM43B, FAM50B, FAM78A, FAM81A, FAR2, FARSA, FATE1, FBXL15, FBXL16, FBXO2, FBXO27, FBXO4, FBXO41, FBXO44, FBXW4, FBXW5, FBXW7, FCGR3B, FDX2, FGD5, FGF12, FGF22, FGFR1OP2, FGR, FHIT,
FHL2, FIS1, FKBP2, FKBP8, FLG, FLOT1, FLRT2, FMNL1, FN3K, FN3KRP, FNDC4, FOLR2, FOXO4, FRMPD2, FSTL4, FURIN, FUT1, FXYD7, FYB1, GABARAPL1, GABBR1, GABBR2, GABRA1, GABRA5, GABRB2,
GABRD, GABRG2, GALNT8, GALNT9, GALNTL5, GALNTL6, GARNL3, GAS2L1, GAS7, GATB, GATD3, GCNT4, GDA, GFOD1, GFRA2, GGTA1, GHDC, GHITM, GIMAP1, GIMAP2, GIMAP4, GIMAP5, GIMAP6, GIMAP7, GIMAP8,
GIPC1, GJB1, GJC2, GKN1, GLRA3, GLRB, GLS2, GLT1D1, GMFG, GNG13, GNG3, GNG7, GNPDA1, GNPTG, GOLGA7B, GOLGA8M, GOLT1A, GPD1L, GPIHBP1, GPR150, GPR155, GPR158, GPR162, GPR176, GPR22,
GPRIN1, GPX3, GRAMD1B, GRIA2, GRINA, GRK2, GSG1L, GSTO1, GUCY1B1, GUCY2D, GUK1, GYPE, HABP4, HAGH, HAPLN4, HARS1, HCK, HCLS1, HCN1, HCN2, HDAC11, HDDC3, HENMT1, HERC6, HFE,
HHATL, HHEX, HHIPL1, HIGD1A, HIGD1B, HLA-DRB1, HLF, HMCES, HMOX2, HNMT, HOMER1, HOOK1, HOPX, HPCA, HPCAL1, HPCAL4, HPGDS, HPRT1, HR, HRH2, HRH3, HRK, HSD11B1, HSD11B1L, HSPA12B,
HSPB2, HSPB3, HSPB8, HSPBP1, HTATIP2, HTR1A, HTR1E, HTR2A, HTR4, HTR5A, ICA1, ICAM5, IDH3A, IDNK, IDS, IFI6, IFITM10, IGFBP1, IGFBP6, IGFN1, IGIP, IGSF8, IKBKG, IL15RA, IL17D,
IL20RA, IL34, IL36R, ILRUN, IMP4, INF2, INO80B, INPP1, INPP4B, INSYN1, IPCEF1, IPO13, IQSEC1, IQSEC2, IQSEC3, IRAK1, IRF8, ISCU, ITGAM, ITGAX, ITM2A, ITM2B, ITM2C, ITPK1, ITPKA,
ITPR1, ITSN2, JADE2, JAKMIP1, JCAD, JDP2, JOSD2, JPH4, KBTBD12, KCNA1, KCNAB1, KCNAB2, KCNC2, KCNC4, KCNF1, KCNH3, KCNH5, KCNIP2, KCNIP3, KCNIP4, KCNJ11, KCNJ12, KCNJ3, KCNJ4, KCNJ6,
KCNJ9, KCNK1, KCNK12, KCNK4, KCNMA1, KCNMB4, KCNN1, KCNN2, KCNQ4, KCNQ5, KCNS1, KCNT1, KCNV1, KCTD16, KCTD17, KCTD4, KCTD8, KHDC1, KHDRBS3, KHK, KIAA0319, KIAA0513, KIAA1614, KIF17, KIF20B,
KIF5A, KIFC2, KLC3, KLF16, KLF9, KLHDC3, KLHL21, KLK5, KLK6, KNDC1, KRABD1, KRT17, KRT222, KRT5, KRT81, KRT83, KY, LACC1, LAGE3, LARP6, LASP1NB, LBHD2, LCN8, LCNL1, LCP2,
LDB2, LDLRAD4, LETMD1, LGALS1, LGALS8, LGI1, LGI3, LGI4, LILRA1, LMO3, LMO4, LMO7, LMTK1, LOC112694756, LRPAP1, LRRC2, LRRC38, LRRK1, LRRK2, LRRTM1, LRRTM3, LY6D, LY6E, LY6K, LY86,
LYPD5, LYPD8, LYRM9, LYSMD2, LYZL4, LZTS3, MAFK, MAG, MAGIX, MAL2, MAN1A1, MAN1C1, MAOB, MAP1LC3A, MAP2K1, MAP3K10, MAP3K5, MAP4K2, MAP6D1, MAP7, MAP7D2, MAPK11, MAPK3, MAPK8IP1, MAPK8IP2,
MAPK8IP3, MAPK9, MAPRE3, MARCHF11, MAST3, MATK, MBLAC1, MBNL1, MBNL2, MBOAT7, MCF2L2, MCHR2, MDH1, MECR, MEF2C, MELTF, MEPE, MESP1, METAP1, MGAT5B, MGLL, MGST3, MICAL2, MICOS10-NBL1, MICOS13,
MICU3, MIGA1, MIGA2, MINK1, MISP3, MKX, MLF2, MLIP, MLXIPL, MMP24OS, MNDA, MOB2, MOBP, MOCS2, MOV10L1, MPC2, MPO, MPP2, MPPED1, MRAP2, MRAS, MRFAP1, MROH1, MRPL4, MRPS34,
MRTFB, MS4A7, MSRA, MT1G, MT1H, MT1M, MTARC2, MTCH1, MTURN, MX1, MYADM, MYADML2, MYH14, MYH7B, MYOM2, MYOT, MYPOP, MYRIP, N4BP2L1, NAAA, NAGPA, NALF1, NANOS1, NAP1L2, NAPB,
NAPG, NAPSA, NCAM2, NCBP2AS2, NCDN, NCEH1, NCF4, NCKIPSD, NCS1, NDEL1, NDFIP2, NDRG1, NDRG4, NDUFA1, NDUFA8, NDUFAB1, NDUFAF1, NDUFAF4, NDUFAF8, NDUFB2, NDUFB3, NDUFB5, NDUFB6, NDUFB8, NDUFB9,
NDUFV1, NEBL, NECAB1, NECAB2, NECAB3, NEDD8, NEFH, NEFM, NEIL2, NEK11, NEU4, NEURL1, NFIX, NFS1, NGB, NGEF, NGRN, NHERF2, NHLRC1, NIM1K, NINJ2, NIPAL3, NIPSNAP3B, NKAPL, NKIRAS1,
NLRP3, NLRX1, NMRAL1, NOL3, NOTCH4, NOXA1, NPAS1, NPM2, NPTN, NPTXR, NR1D1, NR1H2, NR3C1, NR3C2, NRG2, NRGN, NRIP3, NRN1, NRSN2, NSMF, NT5C1A, NT5DC3, NTM, NUCB1, NUDC,
NUDCD3, NUDT14, NUDT22, NUDT4, NUPR2, NXPH3, OAT, OAZ1, OCEL1, OGDHL, OGFRL1, OLFM1, OLFM3, OMG, OPALIN, OSBPL1A, OTUB1, OTUD5, OTUD7A, OVOL2, P2RX1, P2RX6, P2RX7, P2RY13, P4HTM,
PACSIN1, PAH, PALM, PANX2, PARK7, PARP3, PARVB, PCDHB16, PCDHGA5, PCGF5, PCP4, PCP4L1, PCSK1N, PCYT2, PDE1B, PDE2A, PDE4A, PDE6H, PDE7B, PDE8B, PDGFA, PDGFB, PDK2, PDXK, PDXP,
PDZD2, PDZD4, PEBP1, PEBP4, PEF1, PELI3, PEMT, PEX11B, PEX16, PEX5L, PFKP, PGAP3, PGBD5, PGP, PHACTR3, PHF11, PHF24, PHLDA3, PHYHIP, PIANP, PICK1, PIK3IP1, PIM2, PINK1, PIP5K1C,
PITHD1, PITPNM2, PITPNM3, PKD2L1, PKM, PKNOX2, PKP1, PKP4, PLA2G4C, PLAAT3, PLAAT4, PLAAT5, PLCB1, PLCL1, PLD3, PLEKHM2, PLLP, PLPP1, PLPP6, PLPP7, PLVAP, PLXDC1, PMEPA1, PMM1, PMVK,
PNCK, PNKD, PNMA3, PNMA5, PNMA6A, PNMA8B, PNMA8C, PNPLA6, PNPO, POLE4, POPDC3, PPARD, PPFIA3, PPFIA4, PPM1H, PPM1J, PPME1, PPP1R12C, PPP1R16B, PPP1R1B, PPP1R37, PPP1R3F, PPP1R7, PPP1R9B, PPP2R2C,
PPP2R5A, PPP3CA, PPP3R1, PPP4R4, PRDM8, PRDX5, PREPL, PRG2, PRKAG2, PRKAR1B, PRKCB, PRKCE, PRKCG, PRKCZ, PRMT8, PRNP, PROC, PRR13, PRRG3, PRRT1, PRRT2, PRSS3, PRSS36, PRUNE2, PRXL2A,
PRXL2B, PSD4, PSMC5, PSMG3, PTER, PTGES2, PTK2B, PTPMT1, PTPRA, PTPRC, PTPRE, PTRH1, PVALB, PWWP4, PXMP4, PYDC1, QDPR, QNG1, QPCT, QTMAN, RAB11FIP4, RAB11FIP5, RAB1B, RAB22A, RAB24,
RAB37, RAB3A, RAB40B, RAB40C, RAB4A, RAB4B, RAB5B, RABL6, RALB, RAMP3, RANGAP1, RAP1GAP, RAP1GAP2, RAPGEF4, RAPGEF5, RAPGEFL1, RARB, RASAL1, RASD1, RASD2, RASGEF1A, RASL10A, RBFOX1, RBFOX3, RBM11,
RBP3, RBP4, REEP2, REEP5, RETREG2, REX1BD, RFPL2, RGS11, RGS14, RGS18, RGS4, RGS5, RGS6, RGS7, RHBDD2, RHBDL1, RHEBL1, RHOB, RIMS2, RIN1, RIPK2, RIPPLY2, RIT2, RITA1, RMDN3,
RNASE1, RNASE6, RND1, RNF112, RNF157, RNF175, RNF208, RNF220, RNF6, ROBO4, ROGDI, RORA, ROS1, RPH3A, RPRML, RPS19BP1, RPS6KA4, RSPH1, RTBDN, RTL8C, RTN3, RTP4, RTP5, RUNDC3A, RXFP1,
SAMD12, SATB2, SCAMP5, SCG5, SCN1A, SCN1B, SCN2B, SCN4B, SCYL1, SDCBP2, SDR16C5, SEC14L2, SEC14L3, SEC14L5, SELENOH, SELENOM, SELENOW, SEMA6B, SEMA7A, SEPTIN4, SEPTIN5, SEPTIN8, SERGEF, SERINC3, SERP2,
SERPINI1, SESN1, SETD3, SFTPC, SGPP2, SGSM1, SGTB, SH2D5, SH3BGRL2, SH3GL2, SH3GLB2, SHANK3, SHE, SHFL, SHISA4, SHISA8, SHROOM1, SIAE, SIDT1, SIRPA, SIRT3, SLC12A5, SLC17A7, SLC22A15, SLC22A17,
SLC24A4, SLC25A11, SLC25A22, SLC25A23, SLC25A37, SLC25A4, SLC25A42, SLC25A45, SLC26A4, SLC2A13, SLC30A3, SLC33A2, SLC35F3, SLC35G2, SLC38A5, SLC39A4, SLC45A1, SLC45A4, SLC60A1, SLC66A2, SLC6A12, SLC6A17, SLC6A7, SLC7A4, SLC8A2,
SLCO1A2, SLCO1B1, SLCO2B1, SLITRK4, SLX9, SMAD7, SMIM10L2B, SMIM12, SMIM24, SMIM43, SMIM44, SMIM45, SMPX, SMYD2, SNAP25, SNAPC5, SNCA, SNCB, SNCG, SNPH, SNRPN, SNU13, SNX10, SNX21, SNX3,
SOD1, SOD2, SOHLH1, SORL1, SOX17, SPARCL1, SPATA2, SPATA2L, SPATA31C2, SPDEF, SPEF1, SPHK2, SPI1, SPMIP6, SPNS2, SPOCK1, SPOCK2, SPRYD3, SPRYD7, SPTBN4, SPTSSB, SQSTM1, SRGN, SRRM5, SSH3,
SSTR3, SSTR4, ST14, ST3GAL6, ST6GALNAC1, ST6GALNAC6, ST8SIA3, STAB1, STAC2, STAT4, STEAP2, STIM1, STK32C, STMN3, STOML1, STS, STUB1, STUM, STX1A, STX1B, STXBP1, STXBP5, STXBP6, STYXL2, SULT1A1,
SULT4A1, SUSD4, SV2B, SVIP, SYBU, SYCE1, SYN1, SYN2, SYNDIG1, SYNGR1, SYNGR3, SYNJ2, SYNM, SYNPO, SYP, SYT1, SYT12, SYT17, SYT5, SYT7, SYTL2, TACC1, TACO1, TAF13, TAFA1,
TAFA2, TAFA5, TAGLN3, TAL1, TAMALIN, TANGO2, TAPBP, TBC1D9B, TCEAL1, TCEAL5, TCEAL6, TCEAL7, TCERG1L, TCTA, TDRD5, TDRD6, TEF, TESPA1, TEX29, TF, TFE3, TFPT, TGFBR3L, THEM5, THRB,
THY1, TICAM1, TIMM10, TIPE3, TK2, TLCD4, TM2D3, TMDD1, TMEM121, TMEM130, TMEM132E, TMEM141, TMEM150C, TMEM151A, TMEM160, TMEM178A, TMEM179, TMEM205, TMEM215, TMEM233, TMEM235, TMEM240, TMEM250, TMEM268, TMEM275,
TMEM38A, TMEM42, TMEM54, TMEM59L, TMEM61, TMIE, TMIGD3, TMOD1, TMPRSS4, TMT1B, TNFAIP2, TNFRSF14, TNFRSF4, TNFSF12, TNFSF18, TNFSF8, TNFSF9, TNK2, TNNT2, TNNT3, TOLLIP, TOM1, TOM1L2, TOMM34, TOMM7,
TPBGL, TPD52, TPI1, TPMT, TPPP, TPRG1L, TPRN, TPST2, TRADD, TRAF1, TRAPPC2L, TREM2, TRIM54, TRMT61A, TRPM2, TRPV6, TRUB2, TSLIG3A, TSLIG3C, TSPAN7, TSPOAP1, TSPYL1, TSPYL2, TSPYL5, TSR2,
TSR3, TSTD1, TTC1, TTC39A, TTC7B, TUBA4A, TUBA8, TUBB4A, TUBG2, TUSC1, TUSC2, TXNRD2, TYRO3, TYROBP, UBALD1, UBB, UBE2M, UBL4A, UBXN11, UBXN6, UCMA, UGP2, UHMK1, UNC13C, UNC5A,
UQCRB, UROC1, UROD, USP2, USP43, VAMP1, VAMP2, VAMP4, VAMP8, VILL, VIPR1, VPS4A, VPS51, VPS9D1, VSIG4, VSNL1, VSTM2B, VSTM4, VSTM5, VTI1B, VWA5B2, VWC2, VXN, WASF1, WBP2,
WDFY4, WDR13, WDR45, WFDC1, WFDC2, WNT10B, WNT2, XK, YJEFN3, YPEL3, YPEL4, YWHAH, ZBTB18, ZBTB4, ZBTB47, ZBTB7A, ZCCHC24, ZDHHC14, ZER1, ZFAND2A, ZFP3, ZFP57, ZFYVE28, ZMAT4, ZNF365,
ZNF385B, ZNF483, ZNF488, ZNF541, ZNF662, ZNF831

Down-regulated or lower (1540):
DCAF13, ANP32A, TMEM209, ARL6IP6, MEIS1, NUP54, HSD17B7, LOXL1, DCLRE1C, MPHOSPH9, MSANTD3-TMEFF1, SETD2, TPM4, KNL1, MARCHF5, IFT81, BAZ2B, PEG10, MSH2, POLD3, RALGPS2, TBC1D16, PHIP, DRAXIN, QTRT2,
CBX5, SOX12, MPG, NCOA6, RBAK-RBAKDN, BKGD, DKKL1, AFF2, ATAD2B, FOXG1, CSNK2A2, AAAS, GTF3C3, ZNF737, CFAP77, PRIM2, ILF2, LHX9, WRAP53, BOC, PCDHB15, TP53, FBXW8, TAF4, ZSCAN30,
AGO3, FZD2, HROB, ZC4H2, DBR1, BCL9, ASPM, RBBP8, ZNF445, DBF4, ZKSCAN3, TTC31, NHLRC2, MYBL2, IGF2BP3, KDM1A, KIF2C, IGDCC3, SCAF4, FAT1, SACK1D, DCHS1, GPATCH2L, CDCA7L, AASS,
HMGB2, TACC3, STK38, DESI2, KIF4A, ANKRD10, NCSTN, USP28, PARPBP, FOXO3B, DOT1L, KIF11, PIK3R3, MAPRE1, ORC6, ZNF292, FANCA, RCN1, EP400, METTL2A, DHX15, TELO2, LRCH3, UBXN4, DCP1B,
JARID2, NUP98, JPT2, NDC80, TMEM106C, KIF23, PPP1CC, PAXIP1, CSNK1G1, ZNF516, NCBP1, FAT4, GEN1, OTULIN, DISP3, ELFN1, TTC17, MED20, SRRM1, RBMX, USP49, TNPO3, KATNBL1, UBTD2, ZNF618,
ZNF254, IDH1, DNAJC9, HNRNPAB, COPG2, NUP205, BRWD3, JRKL, ATP7A, FBXO5, CCNJL, DLL3, AURKA, NDC1, STIL, NAGA, PCDHGB4, HMGB3, EME1, PGBD1, LRIG2, DNAAF2, EIF4EBP2, TBC1D31, BORA,
CENPN, CBL, FNDC3A, TNPO1, NCAPG, SFXN2, BAZ2A, RUVBL1, PPIP5K2, NEUROG1, GPR50, FGD1, TFDP1, PHC1, EDRF1, CLSPN, KIF22, DLL1, RTKN2, ECEL1, NEUROD4, CECR2, PRR11, GNB3, DYNLT1,
GTF2I, CEP290, KRABD2, LPAR2, QSOX2, TEAD2, NR2F2, TYMS, BARD1, SMC5, RNF122, TNFRSF19, HIP1, HYCC1, CCDC150, TOP1, EPHA3, VEZT, TPX2, ZNF891, BCOR, MCM4, MDM4, SOX3, ISYNA1,
MBTD1, SFPQ, ACOD1, LYPLA1, DTYMK, VAT1L, CCNF, UVSSA, LRCH2, DONSON, EPS8L1, U2SURP, KIRREL1, RCC1, CEP295, KIF18B, AIM2, PAICS, PLAA, RBM33, WNT5A, ZBTB39, NT5DC2, NASP, PPP1R10,
MTBP, PDCL, RAD52, TCF7L1, ACVR2B, PAWR, UBAP2L, SOX4, CEP350, FAM234A, KIF24, H2AX, HNRNPA3, PDE3A, HNRNPD, TNFRSF10B, MORC2, SLC16A2, TRA2B, MXD3, TGFBR1, TEKT2, PHF3, ZNF124, GLB1,
USP6NL, UBN2, TRIM28, RUMY2, IST1, CORO1C, ZC3H4, POFUT2, NAA16, ACVR2A, HNRNPUL1, MTCL2, SEMA6C, ZNF322, CEP89, LSM8, STRADB, MATCAP2, DYRK3, AHCTF1, NUP62, EZH2, RAD54L2, CARMIL3, NMU,
ZNF28, TMEM67, JPT1, QSER1, SMARCB1, ZNF562, INTS6L, AGBL5, PCLAF, MED17, CA12, PCDHGB6, NR2C1, ZNF143, NEIL3, CLEC2D, LEMD1, POLK, SGPL1, LHX8, ARID2, EPB41L5, FANCI, CEP78, ZNF117,
HNRNPH3, MAP6, PAPOLG, PDIA3, TMEM43, FAM117B, NIPSNAP1, EIF4EBP1, SMCHD1, ZNF43, GNB4, GMEB1, MRGBP, SPC25, IMPDH2, ZNF141, MMAB, F2R, DNALI1, CHRNA5, HIC2, PXDN, IVNS1ABP, PIMREG, LEPROTL1,
MAP2K6, TFPI2, TTK, ZNF451, C19orf85, AFDN, E2F5, GDAP2, ZNF84, PIBF1, DPYSL5, CEP170, TEX9, ZWINT, TSPAN18, SUPT20H, RBPJ, RAB33B, N4BP2L2, CENPA, TCTN3, CNTROB, JMJD1C, CNOT9, STK33,
DISP1, STK39, ATXN2L, REM2, PTPN1, ZNF253, RBM4B, DARS2, GINS3, ZNF624, PRRC1, E2F7, COL4A2, GABPB1, PATZ1, KPNB1, NUP93, SPAG5, MYCL, PPP6R3, DHX57, ZSCAN12, ZNF608, SLC4A7, NFYA,
TASOR2, NCAPG2, SHKBP1, ATF7IP, LRP6, RBM27, NUP107, SIMC1, BCLAF1, IKBIP, KDM5B, DHRSX, E2F8, GLI3, BZW1, H2BC9, KIF27, NUAK2, ZKSCAN8, SF3B1, RBBP9, TOP2B, BAZ1A, SEC11A, EIF3L,
TCF19, BCORL1, ERCC8, MYCN, BUB1, CCNL1, ZKSCAN7, KDELR2, RTTN, FANCB, PLK4, MGME1, BUB3, DHTKD1, PCDHB11, PABPC1L, IGFBP2, SBK1, DIP2A, CAPRIN1, SLITRK6, DPYSL3, PRPF40A, ADH5, MCM8,
BRD1, MEIS2, FGFBP3, CCDC120, ZNF518B, SLC25A21, MTF2, LIPG, ZKSCAN5, THAP12, DCLRE1B, SYNCRIP, CENPL, XRN1, CHD8, NYNRIN, ZNF462, VCAN, ADAM17, ADM2, MED12, CDCA8, GCNT2, KANSL1, EEF1A1,
ZNF813, ZNF730, BTBD17, CEP128, ACIN1, OXSR1, PCF11, OIP5, UXT, SREK1, ANKRD36, ARID3A, EPC1, SIKE1, SEPSECS, AMMECR1, IGF2BP2, INTS7, KIF14, BRCA2, CIBAR2, ADAMTS7, TUBA1A, LCOR, ZWILCH,
CPSF3, MAML1, KARS1, RCC2, SMARCE1, FLVCR1, TRDMT1, VEPH1, RBM8A, BTF3L4, NEDD1, POLA1, IFT52, XRN2, GPC2, SNX6, ISL1, SLC37A3, KIFC1, FNDC11, KDM6B, CTSC, COL4A6, FXR1, CDCA3,
ODF2, ZNF491, FSBP, HEATR3, CEP85, ARHGAP17, PPIL4, TMEM97, B3GNT5, ZNF431, RBM39, HFM1, GALNT15, TP53INP1, NR2F1, TET3, SMARCAD1, COPB1, EMSY, MTFR1, HOOK3, PPP1R17, DNER, FAM227A, SCYL2,
MANEA, CCDC138, MKRN3, LATS1, ERP44, ALG10B, PIF1, LOXL3, NCAPH, UNK, MSH6, SUZ12, SALL1, TARBP1, EIF4A1, EXO1, MND1, PHF21B, TMEM169, PPP2R3A, IGSF9, STXBP4, HNRNPA2B1, DEK, PABPC4,
SINHCAF, CDK8, RBM6, FER, NUP155, ELAVL1, XPR1, BUB1B, SLC18A1, MEX3B, RAD51AP1, IRAK1BP1, HNRNPK, DCAF12, PHF21A, TIMELESS, VANGL2, SEMA4G, PTPN12, ZBTB8B, ZNF81, ACLY, SLC4A2, CDCA2, HDAC6,
CCDC15, HASPIN, TRIM59, ZNF22, KANSL3, NIPBL, FSCN1, EXOSC8, FARP1, RFC4, ZKSCAN2, NONO, UBAP2, RANBP17, C16orf82, SOCS4, PPP1R14B, CCNT2, LDAH, GINS1, RALGAPA2, FANCC, MACROH2A2, S100PBP, PACC1,
SMC4, ZCCHC14, ZNF345, ZNF93, DDX19B, ZNF586, IDE, JADE3, NCBP3, SPIN4, RNASEH2A, GALP, CNOT2, GPC4, WEE1, CKS2, G3BP1, KHDRBS1, EIF3F, CSRP2, KMT5C, USP42, UBE2J1, RBBP6, WDCP,
AFF4, PRPF38B, ULBP3, SRR, TRIOBP, KMT2A, ZNF195, ZNF610, NBPF15, KLHL23, SKIDA1, PCM1, UBA6, UNCX, ZBTB12, KIAA1958, FNBP4, C2orf68, DDX39B, UMPS, SLAIN2, HMGCS1, TK1, CEP162, CCT2,
CASZ1, BACH2, EPHB2, DCAF7, TNRC6A, MAD2L1, LRRC37A3, SPC24, ZNF724, ZNF286A, SLC44A5, EXOSC10, RHNO1, CDC6, CMTM3, FOXA2, TET2, DDX6, TRIP13, TARS1, ATP11C, MAP4K4, SRSF3, CDIN1, ST8SIA2,
RAI14, CASP3, OTX2, LMBR1L, BZW2, MTHFD2, ZNF281, CCNB2, PPP1R18, DDX52, LSM14A, NCAPD2, NHEJ1, ZNF432, SPDL1, ARX, NAV1, POU4F1, DNA2, NT5C2, SRBD1, RYK, CEP97, ZNF766, BTBD7,
ZSCAN16, FAM110A, TMPO, RESF1, PTPRS, POLA2, DYRK2, CENPF, HAS3, ATAD5, USP3, DEPDC1, MKS1, HSF2, RACGAP1, PTBP3, ZNF845, RNASE3, TNKS, MCM6, FAM76B, MFAP3, ELOA, CPAP, KAT6B,
ADAMTS6, DYNC1I2, ZNF644, CNOT6, ZNF74, SIX3, LIMD1, NKIRAS2, SNCAIP, ZNF397, COMMD2, APBB2, TROAP, IP6K2, CDCA7, ZNF660, PAPOLA, VAT1, UBR5, MCM3, ZNF85, ZNF285, ECT2, CHD7, NKAIN1,
XPO1, KIF18A, ESPL1, SHMT2, WDR73, UBXN7, ZNF3, SETDB1, ZNF35, PATL1, CKS1B, HNRNPA1, ZBTB10, ZSWIM4, MSANTD2, ZKSCAN1, ZNF678, CNOT3, MACROH2A1, PCDHB2, RMI1, SKA2, ZNF551, PHTF2, H3-3B,
LIN9, CDC7, STON1, TICRR, ZNF107, RFX7, PHF12, PARD6G, REST, ELOVL6, BAZ1B, WDR5B, FZD9, MOB3A, CPSF1, NNAT, RCOR2, NUMA1, CELSR1, SH3PXD2B, PAN3, CPT1B, TRAIP, CRMP1, CCDC112,
MCUB, TOP3A, H3C7, NUSAP1, ALG9, CCDC88C, APEX1, TP53RK, YBX1, MAP4K5, GJD3, COL4A5, NES, FIGN, ZMYM4, CSTF3, HELLS, C4orf46, TFG, ACTG1, KNSTRN, BTG3, ZNF620, PCBP2, C1orf226,
GTF2E1, CXXC4, RBM12B, PHGDH, ZFP62, HNRNPC, POLH, EXOSC9, PKN2, GAS2L3, PIP5K1A, CDC5L, CHEK2, BPTF, P3H1, SEC24B, POGZ, DPPA4, CKAP2L, HAUS1, STX2, LHX1, WNK3, TGFB2, PLEKHG2,
ERCC6L, ZFHX2, RBM25, MICAL1, CDC25A, ARID3B, CDK2, GLI2, CENPU, RBM12, PTPRZ1, ASCC3, ZNF638, METTL17, CDC20, DAND5, ASF1B, PLXNA3, ZNF8, PLAGL1, TASOR, SKA3, MPZL1, TAF2, NBPF10,
KLHDC8A, ZNF207, LRR1, DNMT1, KNTC1, PHF20L1, STARD9, BCL11B, MLLT10, PABPC1, MAML3, TUBB, IKZF4, ZFTA, XRCC2, VPS54, DCP1A, DNAJB5, NSD2, TIGD1, TEX10, TMEM131, CTPS2, MYO19, ZMYM1,
INTU, ANKHD1-EIF4EBP3, RC3H1, PYCR1, RAD54L, FNBP1L, ZFHX3, GABPA, RO60, PPM1D, SOAT1, CCNA2, NOL11, POLR2D, NEK3, USP1, LRP5, DNAJC1, FDFT1, MCM5, TBCK, SENP7, H2BC5, RRM1, SEMA6A,
DLX5, SLCO5A1, DNAJC5, SET, ZC3H11A, ZBTB26, DEPDC1B, CEP44, ZNF738, CHAMP1, NBPF14, CDON, SDK1, PKMYT1, SRSF6, RFX3, ZIK1, MYEF2, FBN3, CCNJ, G2E3, CDKAL1, ARHGAP11A, POLI, ELF2,
UBE2C, TSKU, PBX3, ACTL6A, DBN1, SPSB4, NRM, VASH2, ZNF493, NLN, PTTG1, LRRIQ1, SOX11, BMF, CTNND1, BFAR, MSI1, VAV2, ZNF776, ZNF367, ZFHX4, PRMT1, HOMEZ, ZNF217, ZBTB5,
MIS12, UPF3B, MSH5, ESCO2, CDT1, NINL, TDP1, ATAD2, MIS18BP1, PRC1, ZC3H12C, SCUBE1, TCERG1, ZNF649, PLEKHA8, ERGIC1, GTF2IRD1, ZC3H14, ZBTB8A, HEATR6, NEMP1, HMGN1, ARHGEF39, DBX1, ICE2,
RAD21, KMT2C, TSPAN11, MTA2, MBD6, NKTR, CDC45, TIPIN, RLF, ZNF443, SRSF10, ZGRF1, AFG2A, MEST, CHD4, WDR70, ZNF423, XXYLT1, PAFAH1B3, NCAPD3, CHFR, ZNF250, CIP2A, ZNF507, WDR62,
ZNF480, ERI2, DDC, CNOT10, EFNB2, ZNF440, SCARF2, PDS5A, NUF2, IFT140, RAB8B, TPR, LMNB1, MMP15, ARVCF, EPCIP, NLRP4, ADNP, SWT1, CTBP2, PALLD, POLD1, MDK, NME6, DNAAF5,
RSBN1, NOTCH1, COTL1, SERBP1, SHCBP1, CKAP2, KIF26A, HMMR, MALT1, DDX5, MEX3C, SEPHS1, LBR, NREP, PRIM1, RARS2, HAUS6, PNN, CD24, TSPAN6, HNRNPL, MEX3D, CASP8AP2, AS3MT, SQLE,
NEDD4, NAA40, PTK7, CDK5RAP2, UCP2, KAT6A, WSB1, SGO2, KNOP1, FANCD2, AEN, SERINC2, ZNF627, ZNF486, PYGO1, MDM2, PAXBP1, TET1, MEX3A, THOC1, CENPE, TLE1, UBE2R2, DVL2, CSNK1E,
FOXM1, TCF12, BTN2A2, QARS1, RPLP0, DDIAS, BLMH, ZNF681, H2AC14, DENND4C, CABS1, IGFBPL1, CSE1L, NUP160, ZNF320, MAPK1IP1L, NADSYN1, DMTF1, MARK3, GINS4, UBXN2A, C22orf23, FKBP7, SMARCC1, DENND6A,
PRKX, USP24, CHD1, PLAGL2, H2AZ2, SYNE2, CACNG4, SP3, RND3, GALNT1, CCAR1, MIER3, CPSF2, CHRNA3, ZNF616, RBM4, MAPK7, EFNA2, HMGN2, PBK, BCLAF3, LLGL1, RNF2, LRIG1, TRIM24,
SEC31A, SPMIP4, C21orf58, GAL3ST4, SEPTIN6, SLC7A6, FAAP100, RNPEP, EFNB1, ZNF268, PROSER1, TMEM131L, NUP43, STK36, INTS8, H2AC11, SDC1, ZNF714, TH, CENPO, NVL, PLXNB2, ABL1, ZIC3, ZSCAN9,
CPXM1, FAM222B, S1PR2, CBX2, WAPL, DCC, CTDSPL2, FUBP1, ZNF850, NCKAP5L, PPP4R1, E2F2, ZC3H13, CHEK1, TRAF4, KIF15, EHMT1, SMAD4, DHX40, AGPAT4, HMGXB4, MMS22L, RBM15B, MCMBP, HNRNPF,
BRIP1, MINPP1, STMP1, MED14, SMC6, ETAA1, ZNF606, CCDC90B, AMMECR1L, ATP6V0A2, TRAFD1, PXYLP1, MAPK6, TDG, CCDC14, SUV39H2, PEX13, LCORL, PRPF39, KMT5B, CBX8, PRR14L, PPP4R3A, OTX1, SMOX,
NAA15, C18orf54, BRD3, TMTC4, RAD51, STK26, NUP37, COL2A1, ZNF609, CDCA5, NUP153, C12orf75, BTAF1, SENP1, TRIM13, EEF1G, CDC25C, KMT2E, ABCD4, AURKB, RSF1, HDAC1, USP39, ZBED4, PANK3,
POLE, ZNF202, MAN2B1, UGGT1, COIL, MAGED4, PSMC3IP, PDE10A, MORC4, PDE7A, KPNA2, LUC7L3, CPNE1, ZNF532, DLX2, CCDC93, ERI1, SRSF1, GLDC, IQGAP2, ZNF300, CENPV, TMEM218, UHRF1, UBA2,
PCGF2, ZNF518A, CCNG1, HNRNPA0, MDFI, FOXA1, CHRNB4, AQR, SLC25A15, ZNF613, MKI67, HAUS8, TUT4, GSTCD, SRSF11, CCDC77, P3H4, ISLR2, WDR76, KLHL9, ZNF677, TTC28, DAAM1, GSE1, CDH2,
DDX20, DTL, SUCO, RCAN3, YTHDF2, RFC3, CDCA4, TOX3, WDHD1, CD276, DLX6, ILF3, PRRC2C, ADSL, EML4, GNPAT, TMEM98, CACNA1H, ZNF605, ATM, PDIA4, ALDH18A1, ZNF69, CCDC18, OSBPL9,
OSTC, GNAI3, ZNF711, PLK1, NUFIP2, RFWD3, NXN, NRP2, DICER1, MIB1, LMNB2, PHACTR4, CBX3, CCNB1, KLF7, NFATC3, NEUROG2, ZMYM2, ARMCX6, POGLUT2, EPB41, FRYL, THBS3, MCM7, TGIF2,
POGLUT1, NUP214, HCN3, RRM2, PTCD3, AUTS2, PDE9A, BLOC1S5, CNTRL, SDK2, LAMA1, DCAF15, CAPZA1, ELMOD2, SLC26A6, LGALS12, ZNF197, SLC1A5, LRRC3, SCAF8, PHF6, JUP, MMP11, TMSB15C, CASP2,
SMC3, SAP130, CLCN5, SRRM2, HJURP, PTBP1, KATNA1, ZCCHC8, NUP188, GINS2, IL17RD, BRCA1, ZBTB37, PCGF3, SAAL1, SKA1, SGO1, HNRNPU, FAM193A, GPR161, PELI2, ATP7B, DDX56, RPN2, CENPK,
NRAS, NHS, VRK1, SSRP1, ZBTB34, TUG1, CACNA2D2, ST8SIA4, CNTLN, TMSB15B, ZNF146, DCX, CNN2, NELFA, KIF20B, NUDT19, AP3M1, CDK1, RAPGEF6, ARGLU1, CENPI, GTSE1, GMIP, PLEKHG4B, NTMT2,
NKX3-2, AGO2, ENTR1, CCDC66, MOB1A, BEND3, RAD54B, TARBP2, LDLRAD3, FANCG, CEP95, SSR2, EYA3, NUP210, SEC24A, STYX, USP32, CEP55, ZBED5, SLC7A3, SEPTIN10, DNMT3A, ARHGAP28, NOL4L, TIAL1,
ZNF66, CEP57, DACH1, ARL5B, DDOST, EBF3, TTYH3, POU3F2, MELK, FAM111B, OCSTAMP, GOLGA6L9, IREB2, CEMIP2, RBBP4, DCBLD2, KIF7, ZNF560, SOX5, MAGED2, UGDH, XPO5, POU3F4, ZNF664, CYP2R1,
DSG2, RSPRY1, CASP6, UTP20, TCTN1, IRX1, RBL1, SMARCA5, SCML2, CENPH, UBA1, INSM1, ZDHHC13, LHX5, ARL13B, N4BP2, CSPP1, CDKN3, TUBB3, THOC2, KDM4B, FABP7, FSIP2, GDI2, CKAP5,
NBPF8, XRCC5, PCNX4, INTS4, ZBTB33, LRIG3, ZNF326, NFE2L3, KIF20A, ALMS1, AHCY, CXADR, MCM10, ZNF121, CENPM, ZNF280C, PELI1, ZCCHC3, ESCO1, MIS18A, PMFBP1, DLGAP5, BIRC5, TIA1, FANCF,
MARCKS, TOP2A, ZNF260, SETD5, CEP135, PCNA, WRN, C1QTNF6, BCHE, SMARCA4, RB1, ZNF274, HDAC2, ENAH, EDA2R

Gene list: GSE224096 2 V 0 COCAINE HUMAN
Study: GSE224096
